Organism: Homo sapiens
Source: Harmonizome dataset Tahoe Therapeutics Tahoe 100M Perturbation Atlas
Set type: drug perturbation
Association: gene-drug perturbation associations by differential expression of gene following drug perturbation
Measurement: gene expression by RNA-seq

Increased expression (28):
- FN1 (fibronectin 1)
- GPC6 (glypican 6)
- PITPNC1 (phosphatidylinositol transfer protein cytoplasmic 1)
- ESYT2 (extended synaptotagmin 2)
- UACA (uveal autoantigen with coiled-coil domains and ankyrin repeats)
- MDM2 (MDM2 proto-oncogene)
- MAGI2 (membrane associated guanylate kinase, WW and PDZ domain containing 2)
- PDE10A (phosphodiesterase 10A)
- AKAP12 (A-kinase anchoring protein 12)
- TANC1 (tetratricopeptide repeat, ankyrin repeat and coiled-coil containing 1)
- IMMP2L (inner mitochondrial membrane peptidase subunit 2)
- PRELID2 (PRELI domain containing 2)
- COPA (coat protein complex I subunit alpha)
- NAMPT (nicotinamide phosphoribosyltransferase)
- FAT1 (FAT atypical cadherin 1)
- SMAD3 (SMAD family member 3)
- PTK2 (protein tyrosine kinase 2)
- P4HB (prolyl 4-hydroxylase subunit beta)
- FAM13A (family with sequence similarity 13 member A)
- ATXN1 (ataxin 1)
- GAPDH (glyceraldehyde-3-phosphate dehydrogenase)
- PHF14 (PHD finger protein 14)
- ZNF638 (zinc finger protein 638)
- VIM (vimentin)
- RBPJ (recombination signal binding protein for immunoglobulin kappa J region)
- AGAP1 (ArfGAP with GTPase domain, ankyrin repeat and PH domain 1)
- SPAG9 (sperm associated antigen 9)
- TPT1 (tumor protein, translationally-controlled 1)

Decreased expression (24):
- NDRG1 (N-myc downstream regulated 1)
- ITGB1 (integrin subunit beta 1)
- LDHA (lactate dehydrogenase A)
- PALM2AKAP2 (PALM2 and AKAP2 fusion)
- HSP90B1 (heat shock protein 90 beta family member 1)
- PGK1 (phosphoglycerate kinase 1)
- RPL26 (ribosomal protein L26)
- QKI (QKI, KH domain containing RNA binding)
- B2M (beta-2-microglobulin)
- HSP90AB1 (heat shock protein 90 alpha family class B member 1)
- GBE1 (1,4-alpha-glucan branching enzyme 1)
- FNDC3B (fibronectin type III domain containing 3B)
- PARD3 (par-3 family cell polarity regulator)
- MMAB (metabolism of cobalamin associated B)
- IGFBP5 (insulin like growth factor binding protein 5)
- KMT2E (lysine methyltransferase 2E (inactive))
- MT2A (metallothionein 2A)
- ZNF292 (zinc finger protein 292)
- NPAS2 (neuronal PAS domain protein 2)
- KCNMA1 (potassium calcium-activated channel subfamily M alpha 1)
- HIF1A (hypoxia inducible factor 1 subunit alpha)
- PABPC1 (poly(A) binding protein cytoplasmic 1)
- PDE4D (phosphodiesterase 4D)
- ENO1 (enolase 1)

Gene list: Cytarabine (hydrochloride)_NCI-H596
Cytarabine (hydrochloride) perturbation in NCI-H596 cell line (Tahoe Therapeutics)
